Organism: Mus musculus
Source: Enrichr library TF-LOF Expression from GEO
Set type: genes differentially expressed after knockdown, knockout, mutation or overexpression of the named gene
Resource: http://www.ncbi.nlm.nih.gov/geo/

Up-regulated or higher (447):
1700003F12Rik, 2010106E10Rik, 2610008G14Rik, 4833420G17Rik, 4833444G19Rik, 4931414P19Rik, 4933416I08Rik, 5430410E06Rik, 5730455P16Rik, 5830417I10Rik, 9130017K11Rik, 9430052A13Rik, AA409016, Abca1, Abca3, Abcc10, Abl2, Acly, Actb, Adam12, Adam15, Adamts10, Adgrg6, Afg2a, Ager,
Agpat1, AI428936, Akap1, Akt3, Aldh2, Aldoa, Ankib1, Ankra2, Ankrd17, Ano1, Apln, App, Appbp2, Arap1, Arcn1, Asb6, Aspm, Asxl1, Atp2a3, Atrip, Atxn2l, AV099323, Axin2, Azi2, B930086H10Rik,
Bcl2l1, Bcl9, Bmp1, Bmpr1a, Brat1, Btbd3, C1galt1, C77623, C80143, C80913, Ca2, Cacna1d, Cask, Casz1, Cbl, Ccdc163, Ccnd3, Ccny, Cd27, Cd8a, Cdk14, Cdr2l, Cep135, Cep68, Cfap97,
Cftr, Chd3, Ckap2l, Clip2, Clstn1, Col4a1, Col4a4, Col5a1, Col6a2, Cops3, Cotl1, Cplx2, Csmd2, Csn1s2b, Cstf2, Cttn, Cux1, CYHR1, Cyp24a1, D2Wsu85e, Daam2, Dag1, Dapk1, Ddr1, Ddx21,
Defb3, Dgcr2, Dgkd, Dhrs13os, Diaph1, Dido1, Dnajc5, Dnm2, Dock6, Dzip1l, Ear4, Edrf1, Eef2, Efna1, Ehd2, Eif4ebp2, Emp2, Endov, Entrep1, Epb41l1, Epb41l5, Epha1, Epm2aip1, Eps8l1, Erbb3,
Espl1, Extl3, Eya3, Faah, Fads2b, Fads3, Fam171a2, Fancl, Fbxo21, Fbxo45, Fermt2, Fgfr1, Fgfr3, Fgfr4, Fmod, Fnbp4, Foxp2, Foxp4, Fzd3, Fzd4, Fzd8, Ganab, Gata2, Gbf1, Gbp8,
Gid4, Gins3, Glis2, Gm16845, Gm19494, GM20299, Gm3716, Gm6600, Gnaq, Gng2, Gnptab, Golga7b, Golph3l, Gpr107, Gpr146, Gpr39, Gse1, Gsn, Gtf2i, Gtf3c1, Gtpbp2, Gucy1b1, H2-Aa, H2-D1, H2ac23,
H2az1, H3f3b, Hat1, Hcfc1, Hdac7, Hmga2, Hnrnpa0, Hnrnpa3, Hnrnpdl, Cpd, Hopx, Hoxa3, Hoxb3, Hp1bp3, Hyou1, Igfbp7, Ing2, Inpp5k, Insyn2a, Itga4, Itga6, Itpr1, Jag1, Jam2, Kank3,
Kansl1, Kcna3, Elk3, Khdrbs1, Kif13b, Kif23, Kif5b, Klc4, Lama5, Lamb1, Lamb3, Lamc1, Laptm5, Lars2, Lats2, Lhx6, Limd1, LOC100039111, LOC171588, LOC541456, LOC547349, LOC552874, LOC665506, Lpcat1, Lrat,
Lsr, Ltbp4, Lyve1, Lztfl1, Map3k10, Map3k12, Map4k2, Map4k4, Mapk8ip3, Mapkbp1, Marcks, Marveld1, Mcur1, Mfap4, Mindy2, Mmp11, Mmp14, Mphosph8, Mrpl17, Msn, Mtm1, Mycn, Myo10, Myo1c, Myo6,
Myod1, Naa38, Nacc1, Nckap1, Ncor2, Ndor1, Ndrg3, Ndst1, Nedd4, Nfatc4, Nrf1, Nfib, Nfic, Nid1, Nin, Nol9, Nphp1, Npl, Npnt, Npr3, Nr3c1, Sf1, Nsd2, Nufip2, Nup133,
Obsl1, Oga, Opcml, Orc2, Orc4, Otud7b, P4ha3, Pald1, Palld, Palm, Paqr3, Pard3, Pard3b, Pebp1, Pfas, Phf13, Phf20l1, Phxr2, Pigb, Pign, Pip5k1a, Pknox1, Plagl1, Plagl2, Poc1b,
Ppia, Ppm1f, Ppp1r9a, Ppp2r2c, Ppp3cb, Ppp6r1, Prps2, Prr11, Ptms, Ptprf, Ptprs, Pxylp1, Tns1, Rac1, Rack1, Rad21, Rasa1, Rbbp6, Rbbp8, Rbis, Rbm45, Rcan3, Reno1, Rfng, Rfx7,
Rgs12, Rnf152, Rnf220, Rock1, Rorc, Rp1, Rpl14, Rpl23, Rplp1, Rprd1b, Rps2, Rps25, Rps6kb2, Sack1g, Sav1, Sdc1, Sdc3, Sec14l1, Septin6, Setdb1, Sfswap, Sh2b3, Shroom2, Shroom3, Sirpb1a,
Slc10a7, Slc16a9, Slc44a2, Slc7a8, Slc9a9, Slfn5, Smarcad1, Smarcc1, Smc4, Smo, Snai1, Sox13, Sox4, Spata6, Sphk1, Spock2, Sprr5, Srsf2, St6galnac5, St7, Stk4, Stxbp1, Tax1bp3, Tbx2, Tbx3,
Tbx4, Tcf25, Tcf7, Tcof1, Tent5b, Tex261, Tgfbi, Tlcd2, Tlcd4, Tlk1, Tmem87b, Tnfaip1, Tnk2, Tnrc18, Tor3a, Tpt1-ps3, Traf1, Trak2, Trim12c, Trim68, Try5, Tshz1, Tsn, Tspan18, Tspan7,
Ttf1, Ttyh3, Tuba-rs1, Tubb4a, Twsg1, Ubqln4, Ubr2, Ubr4, Unc5b, Usp22, Usp27x, Utp23, Utp25, Utrn, Vcam1, Vcf1, Vim, Vmn2r29, Vps13a, Vps52, Wdhd1, Wdr37, Wee1, Wfdc6a, Wipf2,
Wnt2, Zbtb33, Zc3h7b, Zfand3, Zfp24, Zfp266, Zfp319, Zfp358, Zfp37, Zfp503, Zfp580, Zfp715, Zfp746, Zfp84, Zfyve1, Zfyve27, Zhx3, Zmym3, Zmynd8, Zng1, Zscan4a, Zzef1

Down-regulated or lower (453):
Gm4316 Bckdhb Mrpl1 Fank1 Scgb3a2 Drc12 Niban1 Castor1 3830408D07Rik Errfi1 Gtf2e1 Mycbp2 A930011E06Rik Lgals1 Clip1 Fgfbp1 Rprd1a LOC100504993 Atat1 Magea4 Cnp Mgst1 Sult1d1 Lgals3 Mrpl35
Hdc Tmprss4 Tnk2 Hc Ugt1a1 Acyp1 Tlr2 Efhc1 Rnase6 Gas5 Matn2 Sash3 Ly6k BC004004 Cytl1 Abcc10 Mt2 Il2ra Mrpl39 Il18 Arl13b Aldh3b1 4933431E20Rik B4galnt1 Lypd6
Agtr2 Ermn Mapre2 Unc13b P4htm Cox7a2l Clec3b Slc25a44 Rad51b Coq5 Mccc1 Rhag Gabrb1 LOC545261 Clec4b1 Serpinb8 Scyl1 Efcab14 1700038P13Rik Lypd2 Tmcc3 Dnaja4 Aldoa Nupr1 Tifab
Tfdp2 Kcnq1ot1 Tmem107 Gm5817 Rab11b Igkv8-30 Cbr2 Rpl31 Aktip Dnase2a Itm2a Plcb1 Cfap61 D17H6S56E-5 Nckap1l Atxn10 Rnase4 S100a6 Me1 Cfap144 Acaa1b Colec10 Hsd17b10 Ndufb5 H2-Ob
Ckb Mocos Atg7 Acaa1a Dynlrb2 Fpr2 Atp6v1d Hadhb Ugt1a6a Npas2 Slc45a1 Zfp207 Trappc2l Crat Eno4 Calb1 Rhd Calml3 Usp14 Lrrc56 Arhgap39 Tspyl3 Gfi1b Cntn6 Insig2
Lrrc23 Selenbp1 Yif1a AA517562 Kbtbd8 Ms4a8a Kdm5a Ampd3 Nedd4 Etfrf1 Txndc17 Zbtb20 Prss44 Tmem41b Ppp2r2c Lrg1 Plekhh1 Mtmr11 Slc26a5 Dnali1 Hps4 Clec4a2 Cyb5a Kbtbd11 Tmprss11a
Cnmd Yju2b Chil4 H2-Eb1 Ubr2 Tubb5 Pttg1ip Flot1 Dpp7 2310061I04Rik Atp2b2 Kcna5 2700079J08Rik Ndufs8 Mcee Fgd4 4833412C15Rik Inf2 Irf2bpl Armc3 Chrnb1 Mrpl38 Chchd2 Rb1cc1 Gba1
Tex56 Klk12 Cp Zhx1 Aox3 Mall Ninj1 Phka2 Abhd14a Ang5 Taok1 Bscl2 Tcp11l2 Creb5 Hspa1a Dnm1 Mat2a Tmem69 Plin5 Snx5 Scara3 Gipc2 Prtg Csn1s2a D830026I12Rik
Ppp2r5c Glipr1 Spmip6 Cyp4f13 Asns Rps13 Aldoc Abhd3 Igkj1 Fosl2 Agr2 Bmp2k H2-Aa Scgb3a1 Scd1 Slc46a1 Ash1l AU040972 Endog Mbp Ear2 Pctp Chil3 Tyrobp Retnla
Qdpr Gm19935 Marchf1 Ddo Aldh1a7 Abcc5 Rpl13a Cxcl1 Dnlz Reg3g Fcer1g Mzb1 Igdcc4 Sharpin Gcn1 AW551984 4930519E07Rik Mgl2 Tmem212 Abhd12 Ank3 Eral1 Tppp3 Tfec Klhdc3
Nek7 Nherf1 Miga2 Dnpep Macrod1 2210016H18Rik Treml4 Col14a1 Rsph1 Rims3 Btbd6 Sod2 Gstm1 Nlk Casp1 Ttll1 Dnah6 Eif4h Atad3a Lrrc26 6820408C15Rik Gpx2 Sos2 Cyb5d2 Muc5b
Cimip2c Ear3 Ecd Iglc3 Foxl2 Clstn2 Xdh Nkx3-2 Rps4l LOC100038947 Dbi Twist2 Enkur Dnajb6 Cox6c 5330411O13Rik Cyp2a5 Cfap126 Mkks Ppm1b Iglc2 Pigt Col2a1 Ift46 Macrod2
Rwdd2b Commd5 Aldh1a1 BC031353 Acsm1 Yipf1 Itgb2 Fabp4 Nfkbia Sgtb Gdf10 Arpc1b Cfap141 Mpc2 Clec4a3 Pop5 S100a4 Oxnad1 Klf17 Gsta3 Scrn1 Phyhd1 Cxcr5 Sesn1 Tekt4
Rnf186 Spdyaos Fkbp2 Vstm2l Inmt Spp1 L1cam Ndufb6 Arsi Ccdc30 Ndufb8 Hmgn3 C1d Prdx1 4930540E01Rik Sil1 Mapk15 Ces1f Pitrm1 Pcdhb9 Fnbp1 Gsto1 Atox1 Kcna1 Ctss
Laptm5 Tbxas1 Oog3 Cyp2s1 Acly Gmppa Nfix SIGLEC5 Igsf1 Rsph10b Egr3 9330159M07Rik Kyat1 Clca4a Mettl26 Col9a1 Arhgdig 1700095J03Rik Chi3l1 Rdh14 Atp6v0c Chad Ndel1 Mtap Atf3
Mien1 Pigbos1 S100a1 Adamts2 Bpifb1 Ptprk Marco Sod1 Ush1c Grin2b Acss2 Ffar4 Krt8 Tm2d2 Ptger4 Ecrg4 Ropn1l Lpl Cyp2f2 Armc9 Clec2g Tpm2 Rwdd4a Flcn Atg3
C920006O11Rik Cldn18 Arhgap21 Mad2l1bp Rhof Tspo Armh4 Rn18s Ubxn2a Gabarapl1 Aox1 Cyb561a3 Pcolce Clec4n Fgd2 Agtr1a Daglb Mrtfb Mrc1 Mob3a Fcgr3 Ercc1 Tspan1 A330048O09Rik Cd37
Psme4 Hdac9 Fam171b Vps52 Col8a1 B230220N19Rik Sez6l Dtd1 Ly6g6d GM3601 Naga Pcdhac2 Cd53 Meig1 Ifi30 Scara5 Mpeg1 Srprb Pigr Entpd5 2900072G11Rik Lin7b Lrrc41 Sec16a Ubc
Mustn1 Rsph14 Cybb

Set: nfe2l2 00000000 neonate p3 lung lof mouse gpl1261 gse29632
Study: GSE29632
